Silenced gene: CCDC28B
Species: Homo sapiens
Database: CM4AI KOLF21J CRISPRi Gene Perturbation Atlas, Harmonizome

Up-regulated genes (245):
ABCA10, ABCG8, ACCSL, ACTL8, ADAMTSL2, ADGRF5, ADGRG2, ADIRF, ADPRHL1, ADTRP, AGT, AGXT2, AKR1B15, ALDH3B1, ALOX15B, ANGPTL3, ANXA4, APOH, APRT, AQP6, AQP8, ARHGDIB, ARID3B, ARL6IP4, ARMC12,
ASMT, ASMTL, BNC1, BTC, C14orf119, C8B, C9orf152, CAMK2B, CAMKV, CATIP, CCDC177, CCDC186, CCKBR, CDC42EP2, CDCA8, CDH10, CFAP184, CFAP299, CIST1, CLDN9, CLEC12A, CLEC12B, CLEC4G, CNIH1, CNTLN,
COL6A3, CSGALNACT2, CSRP3, CTXND1, CXCL2, DCAF12L1, DCAF4L1, DDX53, DEF8, DEK, DGAT2L6, DKK2, EDDM3A, EEA1, EFCAB9, EGFLAM, ENGASE, ENPP7, EPCIP, EPHX3, EPPIN, ETS2, F5, FAM135B, FAM161A,
FBXO40, FGL2, FGR, FNBP1L, FOXP4, FPR1, FRAT2, FRG2C, FRMPD2, FXYD3, GABRA6, GAL3ST2, GAS2L2, GBP4, GFAP, GIN1, GLB1L2, GNRH2, GPR20, GPR75, GREP1, GRIN1, GRIN2D, H3-7, HAPLN2,
HCFC2, HEPHL1, HHATL, HJV, HLF, HNRNPF, HNRNPU, HP, HSPB6, IAH1, IFI27L1, IGFL3, IRAG2, ITIH6, IZUMO1, JHY, KCNA5, LGALS14, LGSN, LMNTD2, LPO, LRRN4, LTC4S, LYZL2, MAP3K19,
MAS1, MDH1, MEGF10-DT, MFAP4, MGAM2, MMP17, MPL, MS4A12, MS4A6E, MUC1, MUC6, NBPF14, NCF2, NDUFA12, NECAB2, NKD2, NOXO1, NPAS4, NPAT, NPIPB11, NTN5, NUDT18, NXPE2, OAS1, OCSTAMP,
ODC1, OLIG1, OR2D3, OR52E4, OR52N5, OTOP2, PARVG, PCBP2, PCDHA5, PCDHAC1, PENK, PFAS, PFN1, PIAS4, PKD2L1, PLEK2, PLEKHA8, PLEKHG7, PLGLB2, PMP2, PNISR, POLN, PPEF1, PRC1, PRDM9,
PRSS21, PSEN2, PTGFR, R3HDML, RABAC1, RAN, RARB, RASD2, RASGRF1, RFX7, RGPD3, RGS11, RNASE9, RNF39, ROBO4, RPA3, RPL3, RPL8, RPUSD1, RPUSD2, RSPH6A, SERPINE1, SEZ6L, SFTPB, SHBG,
SHCBP1L, SHOX, SLC25A30, SLC2A9, SLC30A4, SLC35E1, SLC38A8, SLC4A11, SLC51B, SLC6A4, SLCO1B3, SLITRK6, SMIM43, SP5, SPHK1, SSTR1, STMN4, SUPT4H1, SVEP1, SYT15, TAC4, TBC1D26, TECPR1, TEFM, TF,
TFPI, TMEM61, TMPRSS4, TNFRSF18, TRA2B, TRIM55, TUBA3D, TWIST1, UCP1, UCP2, WDR35, XKR3, ZBED6, ZEB2, ZFP92, ZNF10, ZNF534, ZNF575, ZNF766, ZNF99
